Gene set: CPC014 VCAP 24H-k3644-10.0
Species: Homo sapiens
Database: Enrichr library LINCS L1000 Chem Pert
Set type: genes differentially expressed after treatment with a drug or compound
Resource: https://clue.io/

Up-regulated or higher (26):
ALG8 CCND2 CTSE CTSZ DKK3 EI24 EIF1AX EPS8 GHRHR GUF1 HADHA INF2 ITGA8 ITGB3 NCKAP1 NPBWR2 NR2F6 NUBP2 PIGF PMP22 PMPCA PTPRC RAD50 RETREG2 SRCAP
ST3GAL6

Down-regulated or lower (36):
ADRB2 AK2 AMD1 ANKRD36BP2 APEH ATP6V1D ATXN7L1 BCAR3 BCKDHB BCL6 BECN1 C8A CLN5 CLTCL1 CNOT4 CRYBB1 DCAKD DDOST DDX5 EED EFCAB11 EFCAB14 EPAS1 GUCY1A2 GZMA
H2AZ2 IFT81 ITGA2B KIFBP LAGE3 MYL9 NGRN OXCT1 RRP8 TGFBR2 TIMM17B
